Perturbed factor: HIF1A (DataSet_01_220)
Organism: Homo sapiens
Source: KnockTF
Method: differential expression after knockdown or knockout of a transcription factor or cofactor; direction is not given

Most changed genes, in the source's order (500):
FGB, TACC1, HIF1A, FGA, SPARC, GSTA1, LRRTM4, TSPAN7, ALCAM, SNORA16A, FADS2, ANKRD1, SNORD104, SNORD45B, RCN1, SNORA68, SLC19A3, SULT1C2, KLF7, HEPACAM, RPL11, TF, ENO1, RAB18, ALB,
CIAO2A, SNORA52, DPEP1, CYP19A1, SNORA21, SCARNA6, RAB31, ATP6AP2, RFLNB, KCNJ10, CPB2, SCARNA7, RCN2, DCUN1D3, FGG, MIF, SNORD35A, PUS3, CHIC2, SNORD24, H2BC12, CDO1, RPL24, RPL38, ARFGEF3,
SLC2A3, SULF2, MEP1A, RMRP, PDK1, NUPR1, HP, RPS3, KRABD5, RACK1, H1-4, SNORD46, MRPL46, POPDC1, RPS6, H1-5, SNORD15B, SNORA23, PRKAR1A, RPS11, MAP1LC3B2, A2M, CYP4F2, RPF2, RPS15A,
SLC16A6, RPL27, SNAPC1, ZNF486, GALNT1, RPS18, FYN, SNORA71A, TXNIP, RPL8, SULT2A1, PAIP1, PHAX, RPL13A, GAPDH, RPS4X, RPL29, HPS3, APOB, SPCS3, GALNT13, SNORD42A, EEF2, RPS25, NAE1,
PEG10, SNORA71C, DAD1, HAL, SCARNA17, MFSD1, CCT7, TMC7, LIN28B, S100A16, ABCB4, FMO5, CDK8, GNG10, UBE2Q2, FN1, MPP7, ADI1, RPS19, MAPK6, GPI, COX5A, CAPZA2, ZNF675, FXYD3,
TIMP3, RPL35A, RPS16, FAM177A1, GDA, RNU4ATAC, PIGF, ARG2, MPV17L, NIT2, NEK3, GDPD3, COQ10B, GOLT1B, MCC, GPC3, TDP2, MAP1B, BNIP3L, NUDCD2, DNAJC3, ABHD13, NUDT7, RCBTB1, HSPA8,
UNC93A, ELOVL6, ZNF385B, SNORD55, SNORD33, CDK1, SNORA20, RPL13AP5, RRS1, ABCG2, YOD1, SPIN1, IRX3, IGFBP1, APOO, MRPL19, SLC25A4, PTPN12, PLS3, HK2, SCARNA13, RPL18, XRCC4, MRPL42, SCARNA16,
APOH, WSB2, ARPC1B, GTF2A2, SLC2A2, SCARNA5, RWDD2B, ARL6IP5, AFP, RPS20, LIN7C, H3C7, PCNP, PATJ, CD7, SLC22A10, UBE2A, ABRAXAS2, RPL30, TXNDC9, UBC, KRT19, TSPAN6, UBB, BTBD1,
TMEM167A, PIGX, ARL6IP1, CRIPT, SNORA54, SMNDC1, IFNAR2, SOCS4, OSBPL10, NDRG1, RPS2, SEC22C, UBE2D1, EIF3I, TIGAR, TANK, STK17A, RPP40, APOA2, ENY2, RPS17, ERP27, CD9, RNF115, SNORA62,
SSR2, C3, SMAD2, DNAJC21, GSDME, COX6A1, BNIP2, USP6NL, FTH1, IGDCC3, TMOD3, ATP6V1C1, CDH1, SNORA57, SNORA24, SNORD80, IL1R1, DPY19L1, PBX2, CHAC2, CACYBP, GATM, UGCG, THOC7, TNFAIP3,
RPP38, SNORA37, DAAM1, ATP1B3, PYGO1, RAB7A, PMP22, IKZF5, ZNF124, AHCY, LDHA, REEP3, RNGTT, BMP4, MANEA, DHCR24, ATP5F1A, PLEKHH2, TERF2IP, SHLD2, RNF19A, RAP2A, DPP10, GNAQ, RPL3,
SNORD57, RPL10, H2AC4, DCTN6, TMEM45B, SNORD36B, RAB11FIP2, RSRC1, KLHL14, EEA1, UTP15, MAPRE2, ALPK2, ASF1A, DLK1, PSMB2, SNORA48, CBX5, IDI1, BSG, TFB2M, KNG1, IDH3A, PGM2, CHORDC1,
RHOU, ITIH2, RAB23, H4C4, RPL18A, PNPLA3, SCN1A, IFNAR1, SNORA74A, SERPINE2, RAB2A, SLC17A5, LGALS2, MIS12, MATN3, TUBA1B, SNORA64, RPS12, MT1G, PRDX1, PDZK1, GSTA2, EIF3K, CILK1, LONRF1,
PEA15, H2AC20, SGO1, ZNF814, UBXN2B, GNPDA1, TMEM109, CDH2, AS3MT, ACTG1, H3C4, PPP2R2A, APOBEC3B, SLC33A1, SLC16A7, DEGS1, RPLP0, SEC62, RELN, DRAM2, GDF15, STX3, MTM1, HDIP1, P4HB,
KRR1, NT5C2, DSTN, SNORD32A, SIRAL1, UGT2B10, ZNF24, ARL8A, ZBTB1, C1GALT1, RPS8, MANBAL, LYRM2, XPA, LYZ, FBXO5, OTUD4, ZNF280B, FBXL3, OSBPL8, MOSPD2, PRLR, PROM1, METTL5, SEC11C,
SNRNP27, UBE2G1, SDCBP, CEP170, SHTN1, POP4, AKR1C2, SNORD105, ARPP19, RPL39, PLTP, GTPBP8, OSTC, PAK1IP1, NUTF2, PROZ, SNORD41, RHOBTB1, ARF6, ASAH1, SLC49A4, COX7A2, RAB14, RPL37A, PPP2R3C,
STK39, ANO10, ATF1, ARPC3, HSP90B1, PEG3, DNTTIP2, SPAST, SHOC2, MPZL3, TRUB2, GJC1, PDHX, SLC35A5, GPHA2, TUBB, DHX29, ACER3, PSMC4, SERPINH1, RPAP3, RIMKLA, CSGALNACT2, TATDN1, MELK,
PDCL, TCEA1, SLC30A10, UBA6, TOR1AIP2, BANF1, PHTF1, HEBP2, ADGRG3, LTV1, BID, DCUN1D4, SNORD26, STOM, TMEM106B, FKBP5, SPA17, BAMBI, SIRPA, ADAT1, PLEKHB1, VMA12, AP1AR, SNX10, SNORD83B,
RPL5, EXOSC8, SNX24, RPS28, HINT2, EEF1E1, SLC7A6OS, ATP9A, MYC, UBTD2, RPLP2, UBA52, EEF1G, TRIM71, DCAF12, CUL2, TAOK3, KRT8, TMSB10, HOOK3, CHUK, AKTIP, RPL6, TMEM223, GCNT3,
SLC38A9, TWF1, STXBP1, ATP6V1D, AZI2, MT1A, SLC7A6, ST3GAL6, RPS27A, AGA, CCNJ, GPCPD1, PPIB, COPS7A, NUF2, HSD17B12, ISM1, RALB, THOP1, GCSH, TAF13, EAF1, C1S, MIRLET7F1, MARCKS
